# isocorydine-1787

Organism: Homo sapiens
Source: Enrichr library Old CMAP
Set type: genes differentially expressed after treatment with a drug or compound
Resource: http://www.broadinstitute.org/cmap/

Up-regulated or higher (100):
ABHD18, ACTN1, ADAP1, ADORA1, AGPAT1, AP1S1, APOC1, AQP2, ARHGAP1, ARMC7, ATG4B, ATP5MC2, BAZ2A, BLTP3B, BMP15, C6, CATSPERZ, CBL, CD3E, CLEC1B, CNNM2, CNTNAP1, COL5A3, CREM, CRISPLD2,
CRYM, CTRL, DMBT1, DNAJB12, DNAJC16, DOLPP1, DRC9, ELK1, EPS8L1, FADS3, FDPS, FKBP9, FOXN3-AS2, FSCN3, GALR3, GIT1, GOLGA8A, GPX2, GSK3A, HBB, HDLBP, HIBCH, HTR3A, IL22RA1, INTS1,
KIF3B, KPNA6, KRT38, KYNU, LILRB3, LOC202181, LRP12, MAGED2, MBNL2, MBOAT2, MBOAT7, MED6, METTL13, MSH3, MTRR, MUC2, NCR2, NDRG2, NEDD9, NOTCH2, OGFR, OR2S2, PADI1, PAK4, PARG,
PDCL, PICALM, PISD, PLIN2, POTEKP, PPP2R1B, RALB, RARB, RASAL1, RBFA, RDH11, SH3PXD2A, SLC35A3, SLC7A9, SOD2, SSX5, TAC3, TMED7, TNFRSF21, VAMP2, VSNL1, YIPF4, ZDHHC18, ZER1, ZNF419

Down-regulated or lower (100):
B3GNT1, TSPYL2, TTC27, GATC, MON1B, IRAK4, DEF6, NRBP1, SLCO4A1, CLCN6, COA7, ABCC4, PDZD7, G6PD, TM7SF3, URGCP, FAM222B, AVEN, EDEM2, ASTE1, TEX264, RPAP1, GLB1L2, CBR1, MPDU1,
TGFBRAP1, SYT13, CNP, ZIM2, NUDT2, ZNF426, AP5S1, ZSCAN5A, KLF13, TMEM11, NMB, FES, PHLDA2, GPD1L, VKORC1, DPH2, ATXN2, MTG1, ATAD3A, IFRD2, EBNA1BP2, YIPF1, IP6K1, DDX54, PPP1R8,
SDF2L1, CDCP1, SLC15A3, SLC2A4RG, DNAJC24, TOPORS, KRI1, H2BC9, CX3CR1, TIAM2, ARHGAP10, PIN1, LRRC37A2, ANKRD28, NINJ1, RPL13P5, SND1-IT1, COPB2, PDK1, MGAT1, LSP1, GAA, USP20, CISD1, CD151,
SMG9, NUBP2, NDST2, PPP1R14B, FCHSD2, CEP72, DPF3, C1QTNF1, MRPL33, MRPL19, RAB4B, KIF5A, ABCF3, DDX56, VPS39, SETD1B, DYRK4, NUP93, PMVK, TWF2, MSRB1, SLC25A15, MRPS2, PTPRCAP, SLC6A13
